Organism: Mus musculus (genes given as human orthologs)
Source: Harmonizome dataset RummaGEO Gene Perturbation Signatures
Set type: gene perturbation
Association: gene-gene perturbation associations by differential expression of genes across RNA-seq samples from NCBI GEO
Measurement: gene expression by RNA-seq

Increased expression (110):
KAT2B, OBSCN, ADH1C, RGS7, SOX10, CELSR2, ZSCAN12, CHDH, MAPK8IP1, TIMM21, GPRASP1, CDH19, OSBPL5, RIPK4, ACSM3, ANGPT1, ASNS, ZFHX4, PIK3R1, CSAD, ERBB4, KLF15, C8orf88, NTM, MIER3,
HYCC2, IARS2, STARD7, BPIFB3, SYPL2, RORA, TBX15, S100B, ALDH2, IVD, CECR2, CMYA5, SIX1, NTRK3, MAP3K5, VAT1L, IFT57, SQOR, SHOX2, CCDC42, CHRNA5, NUP54, GLT1D1, GPD2, OSBPL1A,
ACTA1, LMOD2, PTPN14, ADH7, PITX1, CXCL14, KLHL8, HHIP, KCNA6, NTNG1, TRIM54, POPDC2, KIAA1614, CIDEA, GCDH, BPIFB6, ACAD8, DDHD2, PPA2, GFRA3, MKLN1, PRODH, PFKM, IDH2, RPS6KA5,
DOK6, IL17RB, GPRASP3, SLC20A2, CHRNA3, SPATS2L, FAM13A, NDC1, SERPINI1, GSTT1, ZNF641, DLST, HOXC10, KCNJ11, MYCL, KIAA0040, SUCLG2, RAB11FIP4, DDX50, CPT1B, TBX1, SLC12A2, CTXND1, SOX6, CACNA2D4,
HOXA10, SIRT3, CDH2, COL11A1, PRKCI, FBXO7, ARL4A, SLC2A13, PUS10, MPZ

Decreased expression (137):
- ADAM23 (ADAM metallopeptidase domain 23)
- ADAMTS19 (ADAM metallopeptidase with thrombospondin type 1 motif 19)
- AEBP1 (AE binding protein 1)
- AICDA (activation induced cytidine deaminase)
- ALDH1A3 (aldehyde dehydrogenase 1 family member A3)
- ALDH3B1 (aldehyde dehydrogenase 3 family member B1)
- ALOX5AP (arachidonate 5-lipoxygenase activating protein)
- ALX1 (ALX homeobox 1)
- AMZ1 (archaelysin family metallopeptidase 1)
- ARPC1B (actin related protein 2/3 complex subunit 1B)
- ATP6V0A1 (ATPase H+ transporting V0 subunit a1)
- BDKRB1 (bradykinin receptor B1)
- BHLHE22 (basic helix-loop-helix family member e22)
- BIN1 (bridging integrator 1)
- BMPR1B (bone morphogenetic protein receptor type 1B)
- BRMS1 (BRMS1 transcriptional repressor and anoikis regulator)
- CAMK1G (calcium/calmodulin dependent protein kinase IG)
- CAPG (capping actin protein, gelsolin like)
- CCDC146 (coiled-coil domain containing 146)
- CCR3 (C-C motif chemokine receptor 3)
- CCRL2 (C-C motif chemokine receptor like 2)
- CD52 (CD52 molecule)
- CD68 (CD68 molecule)
- CFL1 (cofilin 1)
- CIITA (class II major histocompatibility complex transactivator)
- CLEC4E (C-type lectin domain family 4 member E)
- CNN2 (calponin 2)
- COL4A6 (collagen type IV alpha 6 chain)
- COL6A5 (collagen type VI alpha 5 chain)
- COTL1 (coactosin like F-actin binding protein 1)
- CRB2 (crumbs cell polarity complex component 2)
- CRISPLD2 (cysteine rich secretory protein LCCL domain containing 2)
- CRYBA4 (crystallin beta A4)
- CTSS (cathepsin S)
- CTSZ (cathepsin Z)
- CYBA (cytochrome b-245 alpha chain)
- DCLK1 (doublecortin like kinase 1)
- DDAH1 (dimethylarginine dimethylaminohydrolase 1)
- DHRS3 (dehydrogenase/reductase 3)
- EMP3 (epithelial membrane protein 3 (MAM blood group))
- EREG (epiregulin)
- EYA2 (EYA transcriptional coactivator and phosphatase 2)
- F7 (coagulation factor VII)
- FAM78B (family with sequence similarity 78 member B)
- FASLG (Fas ligand)
- FOXC2 (forkhead box C2)
- FOXP2 (forkhead box P2)
- FTL (ferritin light chain)
- FXYD5 (FXYD domain containing ion transport regulator 5)
- GADD45A (growth arrest and DNA damage inducible alpha)
- GALNS (galactosamine (N-acetyl)-6-sulfatase)
- GAS1 (growth arrest specific 1)
- GAS6 (growth arrest specific 6)
- GDF1 (growth differentiation factor 1)
- GLTP (glycolipid transfer protein)
- GMNN (geminin DNA replication inhibitor)
- GMPR2 (guanosine monophosphate reductase 2)
- GPM6A (glycoprotein M6A)
- HAUS3 (HAUS augmin like complex subunit 3)
- HDAC9 (histone deacetylase 9)
- HLA-DMA (major histocompatibility complex, class II, DM alpha)
- HP (haptoglobin)
- ICAM1 (intercellular adhesion molecule 1)
- IER5L (immediate early response 5 like)
- ILDR1 (immunoglobulin like domain containing receptor 1)
- IRF8 (interferon regulatory factor 8)
- ITGB2 (integrin subunit beta 2)
- JPT1 (Jupiter microtubule associated homolog 1)
- KLRG1 (killer cell lectin like receptor G1)
- KLRK1 (killer cell lectin like receptor K1)
- LBH (LBH regulator of Wnt signaling pathway)
- LCTL (lactase like)
- LGALS3 (galectin 3)
- LRRC17 (leucine rich repeat containing 17)
- LXN (latexin)
- MAP4K1 (mitogen-activated protein kinase kinase kinase kinase 1)
- MDGA1 (MAM domain containing glycosylphosphatidylinositol anchor 1)
- MFSD12 (major facilitator superfamily domain containing 12)
- MMP23B (matrix metallopeptidase 23B)
- MUC16 (mucin 16, cell surface associated)
- MXRA7 (matrix remodeling associated 7)
- NAPSA (napsin A aspartic peptidase)
- NAV1 (neuron navigator 1)
- NFAM1 (NFAT activating protein with ITAM motif 1)
- NHS (NHS actin remodeling regulator)
- NINJ1 (ninjurin 1)
- NKAIN4 (sodium/potassium transporting ATPase interacting 4)
- NMB (neuromedin B)
- NPC1L1 (NPC1 like intracellular cholesterol transporter 1)
- P3H2 (prolyl 3-hydroxylase 2)
- PALS2 (protein associated with LIN7 2, MAGUK p55 family member)
- PANX1 (pannexin 1)
- PDPN (podoplanin)
- PENK (proenkephalin)
- PGBD5 (piggyBac transposable element derived 5)
- PKHD1L1 (PKHD1 like 1)
- PLAU (plasminogen activator, urokinase)
- PPP1R18 (protein phosphatase 1 regulatory subunit 18)
- PTGIS (prostaglandin I2 synthase)
- PTPRQ (protein tyrosine phosphatase receptor type Q)
- RAB3IL1 (RAB3A interacting protein like 1)
- RASSF5 (Ras association domain family member 5)
- REM1 (RRAD and GEM like GTPase 1)
- RHOC (ras homolog family member C)
- S100A8 (S100 calcium binding protein A8)
- SELENON (selenoprotein N)
- SELPLG (selectin P ligand)
- SH3BGRL3 (SH3 domain binding glutamate rich protein like 3)
- SH3GL3 (SH3 domain containing GRB2 like 3, endophilin A3)
- SLAMF9 (SLAM family member 9)
- SLC26A1 (solute carrier family 26 member 1)
- SNRNP25 (small nuclear ribonucleoprotein U11/U12 subunit 25)
- SPACA9 (sperm acrosome associated 9)
- SPON1 (spondin 1)
- SSBP4 (single stranded DNA binding protein 4)
- SSTR2 (somatostatin receptor 2)
- ST6GALNAC6 (ST6 N-acetylgalactosaminide alpha-2,6-sialyltransferase 6)
- SYCP3 (synaptonemal complex protein 3)
- TEKTIP1 (tektin bundle interacting protein 1)
- TENT5C (terminal nucleotidyltransferase 5C)
- TERB1 (telomere repeat binding bouquet formation protein 1)
- TKTL1 (transketolase like 1)
- TMEM176A (transmembrane protein 176A)
- TMEM176B (transmembrane protein 176B)
- TMEM86A (transmembrane protein 86A)
- TNFAIP2 (TNF alpha induced protein 2)
- TNFRSF21 (TNF receptor superfamily member 21)
- TNIP3 (TNFAIP3 interacting protein 3)
- TSSK2 (testis specific serine kinase 2)
- TYROBP (transmembrane immune signaling adaptor TYROBP)
- UBA2 (ubiquitin like modifier activating enzyme 2)
- UBXN11 (UBX domain protein 11)
- UCP2 (uncoupling protein 2)
- UNC80 (unc-80 subunit of NALCN channel complex)
- UPK1B (uroplakin 1B)
- VTCN1 (V-set domain containing T cell activation inhibitor 1)
- ZNF365 (zinc finger protein 365)

Gene set: GSE213632_4_v_5_acod1_mouse
ewat wt hfd strain c57bl/6n high fat diet time 16 weeks sex male vs iwat ko hfd strain c57bl/6n acod1 / high fat diet time weeks sex male (RummaGEO, )
Study: GSE213632
Link: https://rummageo.com/term-search?q=GSE213632
